BRD-K92571446_WZ-3105_A549_24_h_1.11_um
Homo sapiens, Harmonizome dataset LINCS L1000 CMAP Signatures of Differentially Expressed Genes for Small Molecules

Set type: small molecule perturbation
Association: gene-small molecule associations by differential expression of gene following small molecule perturbation
Measurement: gene expression by L1000 assay

Increased expression (191):
1060P11.3, A2M, ACKR3, ADH1B, ADIPOQ, ADIRF, AIF1, ALDH1A3, ALDH5A1, ANO1, ANOS1, APOBEC3G, AQP1, ASPN, ATF3, ATP6V0E2, BBLN, C1orf54, C3, CADM1, CCL2, CCL20, CCL4, CCL5, CCL8,
CCN1, CCN2, CD14, CD163, CD36, CD48, CD74, CD9, CD93, CDC50B, CDO1, CFB, CFI, CHRDL1, CLU, COL11A1, COL6A2, CPE, CSRP2, CTSB, CUX2, CXCL10, DDR1, DKK3, DNAJC15,
DPYSL3, DSP, EGR1, EGR2, EGR3, EIF2S3, EIF5A, ENPP2, EPCAM, ESR1, F13A1, F3, FABP4, FBLN1, FCGR1BP, FOS, FOSB, FZD1, GADD45A, GADD45B, GASK1B, GLUL, GNL3L, GPM6A, GPM6B,
GPNMB, GPR183, GUCY1A1, H1-2, H2BC4, HDAC9, HLA-DPA1, HLA-DPB1, HLA-DQA1, HLA-DQB1, HLA-F, HSP90B1, ID4, IDO1, IER3, IFI27, IFI30, IFI6, IFIT1, IFITM1, IFITM2, IFITM3, IGFBP7, IL13RA2, IL1A,
IL1B, IL7R, ISG15, KRT23, LAGE3, LAMP1, LCN2, LDB2, LEF1, LGALS3BP, LRRC17, MCUR1, MME, MMP9, MS4A4A, MT1E, MT1F, MT1G, MT1X, MXRA5, MXRA7, MYL9, NDUFC2, NELL2, NMU,
NR4A1, NR4A3, OLR1, ORM1, PAK6, PCDH7, PCK1, PDE8B, PDIA3, PDZD2, PHACTR1, PLAU, PLPPR4, PLTP, PLVAP, PPT1, PRDX2, PRKAR2B, PRSS21, PTPRC, RAMP1, RARRES2, RBP1, RBP4, REEP1,
RGS10, RGS16, RGS5, RSAD2, RTN1, S100A8, SAT1, SCG2, SCGB2A1, SCUBE2, SDC2, SELENOP, SERPINA3, SERPINF1, SFN, SFRP4, SLC26A4, SNAI2, SOD2, SOX17, SPARCL1, STC1, SULF1, TGFB3, THBS1,
THBS2, THY1, TIMP3, TMEM14B, TMEM158, TMSB15A, TRD, TRDV3, TTC3, TWIST1, TXNIP, VDAC1, VNN1, VSIG4, VTCN1, WIF1

Decreased expression (71):
- AKR1C1 (aldo-keto reductase family 1 member C1)
- CDC25B (cell division cycle 25B)
- LIMCH1 (LIM and calponin homology domains 1)
- AKR1C3 (aldo-keto reductase family 1 member C3)
- DGKD (diacylglycerol kinase delta)
- IGFBP4 (insulin like growth factor binding protein 4)
- KAZN (kazrin, periplakin interacting protein)
- ELANE (elastase, neutrophil expressed)
- TOX3 (TOX high mobility group box family member 3)
- MELK (maternal embryonic leucine zipper kinase)
- GPX2 (glutathione peroxidase 2)
- TRIM16 (tripartite motif containing 16)
- SLC38A2 (solute carrier family 38 member 2)
- S100P (S100 calcium binding protein P)
- BASP1 (brain abundant membrane attached signal protein 1)
- XBP1 (X-box binding protein 1)
- MTRR (5-methyltetrahydrofolate-homocysteine methyltransferase reductase)
- TSPYL5 (TSPY like 5)
- RRAS2 (RAS related 2)
- ACBD3 (acyl-CoA binding domain containing 3)
- TACC2 (transforming acidic coiled-coil containing protein 2)
- HSPA8 (heat shock protein family A (Hsp70) member 8)
- ST3GAL5 (ST3 beta-galactoside alpha-2,3-sialyltransferase 5)
- CEACAM5 (CEA cell adhesion molecule 5)
- FBL (fibrillarin rRNA 2'-O-methyltransferase)
- IRS2 (insulin receptor substrate 2)
- AQP3 (aquaporin 3 (Gill blood group))
- KRT7 (keratin 7)
- MYBPC1 (myosin binding protein C1)
- KLF4 (KLF transcription factor 4)
- BLMH (bleomycin hydrolase)
- ABCC3 (ATP binding cassette subfamily C member 3)
- GAREM1 (GRB2 associated regulator of MAPK1 subtype 1)
- AKR1B10 (aldo-keto reductase family 1 member B10)
- CASP7 (caspase 7)
- PPFIBP2 (PPFIB scaffold protein 2)
- ASCC3 (activating signal cointegrator 1 complex subunit 3)
- NUP85 (nucleoporin 85)
- PFKP (phosphofructokinase, platelet)
- IGFBP2 (insulin like growth factor binding protein 2)
- LTF (lactotransferrin)
- AKR1C2 (aldo-keto reductase family 1 member C2)
- SRGN (serglycin)
- TFF1 (trefoil factor 1)
- PRKCA (protein kinase C alpha)
- MTUS1 (microtubule associated scaffold protein 1)
- PTGS2 (prostaglandin-endoperoxide synthase 2)
- GCNT3 (glucosaminyl (N-acetyl) transferase 3, mucin type)
- RGS2 (regulator of G protein signaling 2)
- ADGRG2 (adhesion G protein-coupled receptor G2)
- PAPSS2 (3'-phosphoadenosine 5'-phosphosulfate synthase 2)
- MALL (mal, T cell differentiation protein like)
- ALDH3A1 (aldehyde dehydrogenase 3 family member A1)
- MB (myoglobin)
- LGR4 (leucine rich repeat containing G protein-coupled receptor 4)
- PTP4A1 (protein tyrosine phosphatase 4A1)
- CEACAM6 (CEA cell adhesion molecule 6)
- PEG10 (paternally expressed 10)
- PRKD3 (protein kinase D3)
- HPGD (15-hydroxyprostaglandin dehydrogenase)
- CHMP6 (charged multivesicular body protein 6)
- ASXL2 (ASXL transcriptional regulator 2)
- URI1 (URI1 prefoldin like chaperone)
- PDE4B (phosphodiesterase 4B)
- MAL (mal, T cell differentiation protein (MAL blood group))
- RNF111 (ring finger protein 111)
- DKK1 (dickkopf Wnt signaling pathway inhibitor 1)
- CCNB2 (cyclin B2)
- CDC42EP4 (CDC42 effector protein 4)
- ERBB2 (erb-b2 receptor tyrosine kinase 2)
- MYO10 (myosin X)
